Gene list: Oriental Herb Medicine Taeeumjowuitang GSE71586 1
Species: Mus musculus
Database: Enrichr library RNAseq Automatic GEO Signatures Mouse
Study: GSE71586
Set type: genes differentially expressed between conditions of a GEO RNA-seq study

Up-regulated or higher (250):
1810049J17Rik 2310022A10Rik AB124611 Abcd1 AC149090.1 Acer3 Adam8 Adcy7 Adgre1 Ahnak2 Anpep Aopep Arhgap11a Arhgap19 Arhgap25 Arhgap30 Arhgap39 Arhgef7 Arl11 Aspm Atad2 Atf3 Atp13a2 Atp6v0d2 Atp6v1a
Aurkb B4galt5 Bin2 Brca1 Bsn C3ar1 Cacna1d Capza1 Card11 Cbl Ccna2 Cd300a Cd68 Cd84 Cdca7l Cdk18 Cdkl4 Ceacam16 Cerk Cic Cipc Ckap2 Clspn Col12a1 Cotl1
Cpe Creg1 Ctss Dennd4b Dhcr24 Dhcr7 Dlg3 Dlgap5 Dna2 Dnmt1 Efr3b Elmo1 Elovl3 Ercc6 Evl Eya1 F10 F7 Fat3 Fgd2 Fgd6 Fmnl1 Fnip2 Frmd4a Frmd4b
Frmd8 Gabbr2 Galc Galnt7 Gas7 Gatm Gm17147 Gm26566 Gm4202 Gm4459 Gm7887 Gm8203 Gnpda1 Gpm6b Gpnmb Gpr153 Gpr68 Gpsm2 Gsap Gtse1 Hk3 Hmga1 Hmmr Ier5 Il1rn
Inpp5d Iqgap1 Iqgap3 Itga4 Itgad Itgax Itgb2 Kcnab2 Kcnk13 Kif11 Kif4 Kifc1 Lair1 Lgals3 Lgmn Limk1 Lipf Lmnb1 Lonrf3 Lpxn Lrp12 Lss Man2b2 Map3k9 Mastl
Mcm10 Mcm2 Mcm3 Mcm5 Mcm6 Med15 Melk Mfsd12 Mgat5 Mical2 Mis18bp1 Mki67 Mmp12 Mms22l Mpeg1 Mx1 Myh15 Myo1e Myo1f Nab2 Ncapg2 Ncaph Nckap1l Ndrg4 Nfya
Npas4 Oit3 Otop1 Pacc1 Paqr9 Pcna Pcolce Perm1 Pfkfb4 Pi4k2a Pif1 Pik3ap1 Pik3cd Pik3r5 Pira1 Pirb Pla2g7 Plagl2 Plcg2 Pld3 Plekhg2 Plekhm2 Plekhn1 Plxna1 Plxnb2
Plxnc1 Ppfia4 Ppfibp2 Prex1 Prr11 Ptpn1 Ptpre Ptprj Ptprs Qpct Rab31 Rasa1 Rassf2 Rbl1 Rcor1 Rps6ka2 Rrm2 Saa3 Sack1d Sack1f Sbk1 Scd2 Sdc3 Sema4d Septin9
Serpinb9b Sgo1 Shc2 Shtn1 Sipa1l1 Slamf7 Slc13a3 Slc37a2 Slc39a10 Slc41a2 Slc43a2 Slc6a6 Lat2 Smap2 Smc2 Snx1 Snx27 Soat1 Spc25 Spdl1 Specc1 Stab2 Stac2 Stambpl1 Stard9
Stra6l Taok3 Tbc1d9 Tcirg1 Tfr2 Tgfbr1 Tiam1 Tlr1 Tnfaip2 Topbp1 Lcp1 Tpcn2 Trdn Trem2 Treml6 Ttyh3 Tubb6 Ubash3b Ubd Vsig8 Wdfy4 Wdr7 Xpr1 Zranb3 Zswim6

Down-regulated or lower (250):
Hba-a1, Kdsr, Dpm1, Ndufs5, Npnt, Prtn3, Dusp28, Gpm6a, Clmb, Glrx5, Gstt1, Cfd, Ndufs3, H2ac19, Thap3, Myh14, Grem2, Polr3gl, Acot4, Alad, Calml4, Eif2b3, Smim1, Selenow, Mgst3,
Nexn, Gadd45g, Kyat3, Fign, Glt28d2, mt-Nd6, Ldhd, GM28048, Hint3, Mpp2, Ndufv1, Tmprss5, Pdrg1, Zfand6, Egln3, Cisd3, Apoc1, Unc93a2, Siglech, Nkain4, Zmat1, Upk1b, Cxadr, Abhd14b, Mcc,
Adig, Zfp358, Ikzf2, 2810459M11Rik, Suox, Ephb6, Khk, Gm8895, Fhit, Gsta3, Hoxc8, Hoxb7, Ncam2, Eci3, Ier3, Eif4ebp3, Tmem102, Ndufs4, Inca1, Rpl10a-ps1, Hsd17b10, Hlf, Gm2673, Tlcd5, Ndufb9,
Isoc2a, Ripor2, Disp2, Rhbdl1, Tzmp1, Phkg1, Wnt2b, Prodh, Gm6092, Cmc4, Hoxb5, Ces1d, Cacnb4, Grhpr, Rgs7bp, Bloc1s1, Cd24a, Fn3k, Gm6161, Acot2, Tmem154, Ctcfl, Hs3st6, Tnk1, Crym,
Alkbh2, Gstp1, Isoc2b, 4933412A08Rik, Krt19, Map3k7cl, Nfia, Inmt, Pnck, Tmem278, Itih4, S100a16, Cacna2d3, Ankrd39, Wbp1, Hba-a2, Lmo1, Zbtb20, Lgals4, Selenok, Ppargc1a, Agt, Nebl, Sugct, Apod,
Cabp4, Aifm3, Anapc13, Gvin-ps2, Prr5, Tst, Smad9, Rdm1, Ptp4a1, Pakap, Tmem120a, Gcat, Fahd2a, Stx1b, Cyp2e1, BC024139, Hoxb3, Nr2f2, Baiap2l2, Myo6, Ppl, Csrp2, Palm, Il34, Sod1,
Ndufc2, Upk3b, Lap3, Hcfc1r1, Retn, Hpd, Chic1, Ndufb8, 1810062G17Rik, Clpp, Cox4i1, Gstm2, Meis1, Gstt2, Msln, Atp5mf, Rorc, Uqcr11, Rpl9-ps7, Snhg11, Arl4a, Mogat1, Ndufv3, Zfp185, Rbp7,
Aamdc, Ighg2c, RP24-285L8.2, Ces1f, mt-Nd3, Orm3, Las1l, Pcdhgb5, Ndufb10, Tceal1, Rspo1, Acsm3, Ppm1l, Rps2-ps10, Syt12, Mucl1, Adgrg2, Bckdha, Prss51, Arln, Sctr, Plpp6, Pth1r, Slpi, Rps12-ps3,
Gm12918, Pla2g12a, Dennd2d, Nipsnap1, Gm19426, Lag3, Cyp2f2, Iah1, Vhl, S100a13, Atp5pd, Hsd17b8, Fn3krp, C1qtnf12, Nrbp2, Cfap410, Bmp4, Pacsin3, Tcf7l2, Fxyd1, Cbx3, Acsf3, Rassf6, Msantd3, Ddrgk1,
Smpd2, Park7, Faap20, Hint2, Med18, Atp5mc2, Gpx3, Sdr39u1, Tmem134, Cys1, Ldhb, 2510002D24Rik, Lgi1, Pxmp2, Pde11a, Pla2g2d, BC029214, Gsta4, H2-DMb2, Retnla, Pcsk5, Per3, S100a1, Echdc2, Hoxa7
